Gene list: CPC019 VCAP 24H-BRD-K35424586-10.0
Species: Homo sapiens
Database: Enrichr library LINCS L1000 Chem Pert
Set type: genes differentially expressed after treatment with a drug or compound
Resource: https://clue.io/

Up-regulated or higher (160):
NUBP2, ASPN, P2RY2, BTD, PMM2, CFH, APPBP2, AHCYL2, MLLT11, FNDC4, ABCC6, APEH, BCKDK, TRIM13, NFIL3, CEP85, DBP, YKT6, APIP, CRIM1, TMEM230, APBB2, DLGAP2, BHLHE40, GFAP,
ETAA1, ACBD3, POGLUT2, COL4A3, CCDC144A, TMEM97, APBB1, CUL5, ADAMTS7, APLNR, ATP5MJ, GPD2, INTS3, BBIP1, GSTZ1, SORBS3, FGF8, CUL4A, ADH5, AGPAT4, CD47, EPN2, CCNA2, CREBBP, PPIL2,
DDB1, CARD10, ALPG, ACVRL1, ACTB, COQ6, BCL10, CACNA1I, ABCC8, DNAH6, CFI, ADCK2, ADCYAP1, ARHGAP33, ARPC2, SPAG7, CILP, RAB14, DNASE1L3, ABCA5, ELSPBP1, BMP3, CALU, GPRASP3, CEP72,
CHMP6, CLN5, PPP2R5B, HCG4B, CHRM5, MEST, DDR2, AVP, ATP2B1, CAPRIN1, STX1A, ATAD2, AP3S2, CASP1, AKR7A2, BCAP29, KAT7, PPARG, SYNGR3, H2BC8, APMAP, NPY, LEPR, PLS1, PRY,
KHDRBS3, SMAD3, ADRA2A, UBQLN2, NOP14-AS1, CSF2RA, ESYT1, EIF1AX, HLA-DMA, C2, ADAR, GOLGA1, CACNG5, C2CD2L, PAX8, AK2, ALDH1A3, ZC3H7B, ASB4, SLC25A13, AURKA, PPP2R5D, RETREG2, APOE, EIF2B3,
HIRA, EPCAM, CLEC4A, ENPP1, DPM2, CAV1, GBE1, BABAM2, PLEC, H2AX, DPT, FOXF1, WASHC3, HAUS5, HOXB8, IQGAP1, ASIC2, PKP3, FOSL2, HBB, CDC14B, FAM120A, DENND5B, HLA-DRA, ITGB1BP2,
IL1R2, TBC1D9, NET1, PPIG, CCT8, ADRA2B, CYP2D6, COPZ2, GOLGA2, ATXN2L

Down-regulated or lower (90):
ACSL5, ADAMTS6, ADGRE3, AKAP9, ALOX12, ANXA2P3, APBA2, ARID4A, ARL1, ARPC3, ASGR1, ATG4B, ATM, ATOX1, ATP2A3, ATRN, BRD4, C19orf53, C6orf62, CABIN1, CALM1, CAPN2, CASP3, CD44, CDK2,
CDS1, CHD3, CLCA1, CLIC3, CMPK1, CNOT4, COPB2, CPNE3, CR2, CRK, CROCC, CSRNP2, CYP1A1, CYP2C9, DCTN1, DDX19A, DNAJC9, DPP6, DSP, EED, EEF1G, EFCAB14, ELK4, FBN1, FBXO11,
FGFR2, FKBP4, FZD7, G6PC2, GFRA4, GNA11, GRAMD4, GZMH, H2AC4, H2AC6, HAND2, HAUS5, HLA-DRA, HNRNPH3, ICA1, IKBKB, JADE2, KIF18B, KYAT3, LINC00115, LPGAT1, MAPRE3, MBNL2, PPWD1, PRKACA,
PTMA, RFX5, RGS9, RPL39L, SCAND1, SHB, SLC25A46, SLF2, SMNDC1, SRC, TGFBR2, TOX4, TUBB6, UBE3B, ZMYM2
